Set: GSE191037 0 V 1 ITRACONAZOLE HUMAN
Species: Homo sapiens
Database: Enrichr library RummaGEO DrugPerturbations 2025
Study: GSE191037
Set type: genes differentially expressed after treatment with a drug or compound
Resource: https://rummageo.com/

Up-regulated or higher (216):
GFOD1, RUNX2, GATA6, HINT3, CAPN14, PHACTR4, PALM2AKAP2, NRP2, NDRG4, PCSK9, FOXO3, TRIM37, MAF, LIPH, KCNJ14, CDHR5, NIPAL4, HOOK2, RELB, KIFC3, FAM114A1, SPRY4, LAMC2, LPIN1, GNE,
SOX7, ADAMTS1, C10orf105, CXorf38, KDSR, PARP6, CREG2, NUP205, TDRP, PHLDA1, IL1B, SOCS2, STARD4, STBD1, CMTM6, OSMR, CYP24A1, GADD45A, KCTD12, ENC1, SPIRE1, ZNF114, FN1, SEMA7A, DNHD1,
ATF3, CPA4, NKX1-2, SERPINB2, ASAP2, HMGA2, UBASH3B, TTC39B, PPARG, ANKLE2, PXYLP1, SAA4, NLN, HMGCR, BICD2, FMNL2, TNFAIP3, UBE2H, PLK2, ERRFI1, DYNC1LI1, FDFT1, SOCS3, CGAS, RIPK2,
RNF19B, ABCG2, ABTB2, MSL1, RUMY2, SQLE, TRIO, PTPRK, LRRC8A, DUSP4, CYTH3, RASSF3, LACTB, EPB41, SMURF1, SEC22C, PPP1R18, NFIB, ZNF503, SMTN, TSC22D1, IGF2BP2, ZNF143, SIPA1L1, MFSD2A,
AREG, NRG1, LRP8, DSN1, PVR, OTULIN, TRABD2B, GPR132, IL36G, UGCG, PPP1R15B, TMC7, SMNDC1, SGTB, RAB11FIP1, HEATR6, IFFO2, TAF4B, RBM15, SAA2, NAV2, BMAL2, PFKFB2, PDLIM5, WNT7A,
HEXB, IL1A, CPEB2, GOLGA2, GTF2IRD1, ETS2, KRT33B, BNIP5, COXFA4L3, COL27A1, CHST11, FBXO45, LPAR3, TOX4, CCND1, RPL22L1, KLF7, GPRC5B, PALLD, SOX9, MTFR1, AMIGO2, LRIG3, F3, MYH16,
NLRP1, ERN1, PKP2, GSDME, SAMD4A, NCOA4, CXCL11, GRID1, SLC11A2, NLRP7, CLN8, ULBP2, MYLK, ARL4C, ICAM1, SLC15A4, MYEOV, MEX3C, MYO5B, PPP3CA, ACACA, MACC1, EIF5A2, INSIG1, OSBPL1A,
COL4A1, DCUN1D3, KPNA2, SLTM, KPNA7, MXD1, TGM2, DAPK1, BHLHE40, PLAU, TGFB2, IL31RA, MICB, OSBP, SPECC1, LYN, HJURP, EGFR, RNF168, MAP3K9, ANXA3, JAG1, CLCN6, TET1, COX6B2,
HDAC9, TNPO3, DUSP16, DUSP6, SERPINE1, THSD4, EREG, ERO1A, E2F5, CYP51A1, SHROOM3, INAFM2, KLF6, DBF4, GPR176, SYT14

Down-regulated or lower (1139):
AARS2, ABAT, ABCD4, ABHD17B, ABI3BP, ABLIM1, ABO, ABR, ACAD10, ACAD9, ACADM, ACBD7, ACCS, ACCSL, ACE2, ACER2, ACMSD, ACOT11, ACOT2, ACOT4, ACP2, ACP6, ACSL5, ACSS1, ACY1,
ACYP2, ADAD2, ADAM11, ADAMTS15, ADAMTSL5, ADARB2, ADAT1, ADGRA3, ADGRE2, ADGRF1, ADGRF3, ADH1C, ADHFE1, ADI1, ADIRF, AFAP1L2, AGPAT1, AGR2, AHNAK, AHR, AKAP3, AKR1C1, AKR1C2, AKR1C3, ALAD,
ALDH1A1, ALDH3A1, ALDH3A2, ALDH3B1, ALDH5A1, ALG1, ALG14, ALG8, ALKBH3, ALOX5, ALPG, ALPP, AMIGO1, ANAPC15, ANAPC16, ANAPC5, ANGPTL2, ANKRD2, ANO1, ANXA4, ANXA8L1, ANXA9, AOC1, AOPEP, AP1G2,
APMAP, APOD, APOL1, APOL2, APOL3, APPBP2, APPL2, AQP3, ARB2A, ARHGAP22, ARHGAP35, ARHGDIB, ARHGEF25, ARID5B, ARL11, ARL6, ARMCX4, ARMH1, ARPIN-AP3S2, ARRB2, ARSD, ASPHD1, ATF7IP2, ATOH8, ATOSA,
ATP10B, ATP1B3, ATP6V1B1, ATP9B, ATPAF1, ATPAF2, ATPSCKMT, ATXN7L3B, B3GALT5, B3GALT6, B3GALT9, B4GALNT3, BAALC, BAG1, BARX2, BBS1, BBS9, BCAS1, BCKDHB, BCL11B, BCL6, BCO1, BDH2, BICDL2, BLNK,
BLOC1S1, BMERB1, BMP7, BPIFA2, BPIFB1, BPNT1, BRD3OS, BRSK2, BTBD16, BTBD9, BTN2A2, C10orf67, C11orf52, C11orf71, C14orf132, C15orf62, C19orf33, C1orf216, C1orf226, C1RL, C2orf42, C2orf68, C2orf81, C3orf18, C6orf89,
C9orf152, CAB39L, CABLES1, CACNA1D, CACNA2D4, CACNG4, CALCOCO1, CALML3, CALR, CAMK2A, CAMK2N1, CAPN8, CARD6, CARD9, CARMIL1, CASKIN1, CASP6, CASP8, CASQ1, CASTOR2, CAV1, CAVIN2, CBR1, CCNE2, CCNJL,
CCNL2, CD74, CDC42BPG, CDCA7, CDH5, CDKN2C, CDS2, CEACAM5, CEBPZOS, CELSR2, CENPT, CERS3, CES2, CFH, CHAMP1, CHD3, CHMP6, CHST12, CIITA, CIPC, CIRBP, CISD3, CITED2, CKMT1A, CKMT1B,
CLCA2, CLDN1, CLDN8, CLRN1, CLU, CNDP2, CNKSR3, CNPY2, CNPY4, CNRIP1, CNTNAP3, COA3, COA5, COL4A4, COL4A5, COL4A6, COL5A2, COL9A3, COMMD1, COMMD5, COPZ2, COQ4, CPE, CPT1A, CPT2,
CRABP2, CRACDL, CROCC, CSAG3, CSTA, CSTF2, CSTF2T, CSTPP1, CTC1, CTDSPL, CTNNA2, CTSB, CTSF, CTSS, CTTN, CUZD1, CXCL12, CYB561D1, CYB5D2, CYB5R5, CYBC1, CYBRD1, CYFIP2, CYP1B1, CYP26A1,
CYP2R1, CYP39A1, CYP3A5, CYP4B1, CYP4F12, CYP4X1, CYREN, DAPK2, DBNL, DBR1, DDX28, DEFB119, DENND2B, DEPP1, DERA, DGLUCY, DHFR, DHFR2, DHRS1, DHRS2, DHRS4, DHRS4L2, DHX34, DIDO1, DIO2,
DIP2C, DISP1, DLK2, DMAC2L, DMAP1, DMRT2, DNAAF1, DNAH2, DNAH3, DNAJB12, DNAJC17, DNAJC18, DNAJC19, DNAJC30, DNASE1, DOCK8, DPCD, DPY19L1, DPYD, DQX1, DTD2, DUSP13A, DUSP19, DUSP22, DUT,
DYNLL1, DYNLRB2, DYRK1B, DZANK1, ECHDC2, EDAR, EDARADD, EDIL3, EGFL6, EGLN1, EGR3, EID2, EIF2D, EIF4EBP2, EIF4G2, EIF5, ELP3, EMP2, ENSA, EPB41L1, EPB41L4A, EPHA4, EPHB6, EPHX1, EPHX2,
EPPK1, EPS8, ERBB3, ERICH6, ERLIN2, ERMARD, ERN2, ERVK3-1, ESYT1, ETFBKMT, EWSR1, EXOC7, EXTL2, EYA2, F8, FA2H, FAABTP, FAHD1, FAIM, FAM120AOS, FAM120C, FAM131B, FAM13A, FAM149A, FAM151A,
FAM174B, FAM177B, FAM185A, FAM216A, FAM219B, FAM229B, FANCA, FAXDC2, FBP1, FBXL17, FBXO21, FBXO9, FCN3, FECH, FERMT1, FFAR4, FGD3, FGF1, FGFR3, FLOT2, FMN1, FMO5, FOCAD, FOLR2, FOS,
FOXA3, FOXD2, FOXE3, FOXN1, FOXN3, FOXO4, FPGT, FRAT1, FRY, FSTL1, FSTL4, FUCA1, FUS, FUT8, FUZ, FXN, FYN, GABRA3, GAL3ST1, GALM, GALNT10, GAREM1, GATA3, GATB, GATD3,
GBA1, GBGT1, GCHFR, GDPGP1, GINS2, GIT2, GJB5, GLB1L, GLB1L2, GLP2R, GLTP, GLUL, GLYAT, GLYR1, GMDS, GMPR2, GNAO1, GNB5, GNG11, GNG4, GNPTG, GPALPP1, GPD1, GPD1L, GPER1,
GPLD1, GPM6A, GPR39, GPX2, GSTA4, GSTM1, GSTO2, GTF2IRD2B, GTF3C6, H1-2, H2AC6, H2AZ2, H2BC12, H2BC21, H2BC5, H3-3B, H3-7, H3C7, H4C15, HACD4, HDAC1, HDHD3, HEMK2, HENMT1, HERC6,
HILPDA, HINT1, HLA-DMA, HLA-DMB, HLA-DRA, HLA-DRB1, HMGB3, HMGN2, HOMEZ, HOPX, HOXA5, HOXA7, HOXB3, HOXC12, HOXC4, HOXC5, HPGD, HR, HS6ST1, HSD17B11, HSPA12A, HSPA2, HTRA1, HTRA3, ID2,
ID4, IDH1, IDO1, IFI35, IFT122, IFT140, IFT172, IFT25, IFT27, IFT70A, IFT70B, IGFBP2, IGSF10, IL20RA, IL20RB, IL6R, IMMP1L, ING4, INHBB, INKA2, INPP5B, INPP5K, INTS9, IQSEC3, ISCA1,
ITGB2, ITM2B, ITPRIPL2, IVD, IVL, JPT2, KANK1, KBTBD11, KBTBD3, KCNH4, KCP, KCTD15, KCTD17, KDM3B, KEL, KHK, KIAA1143, KIAA1217, KITLG, KL, KLHDC2, KLHL13, KLHL29, KLK11, KLK13,
KLLN, KPTN, KRABD2, KRT13, KRT15, KRT3, KRT4, KRT5, KSR1, LAD1, LANCL2, LASP1NB, LAYN, LBHD1, LCMT2, LDHD, LDLRAD1, LGALS3, LGALS7B, LGALS9, LHX6, LIPC, LMAN2L, LMCD1, LMO4,
LNP1, LRCH3, LRFN2, LRIG1, LRRC1, LRRC38, LRRC45, LRRC51, LRRC56, LSP1, LURAP1L, LYPD1, LYRM7, LYRM9, LYSMD4, MAB21L3, MAGEA4, MAML3, MANSC1, MAOA, MAOB, MAPRE2, MARVELD1, MAT2A, MAVS,
MB, MBOAT1, MBTPS1, MCC, MCM3, MCM4, MCM5, MCM9, MEAK7, MED20, MED22, MEGF8, MEIG1, MEIS1, MEIS2, MESD, METAP1, METAP1D, METTL17, METTL25, MFAP3L, MFSD1, MGAM, MGST2, MIA3,
MIMS2, MINDY1, MKNK1, MKRN3, MKS1, MLKL, MMACHC, MMP10, MMP2, MOAP1, MOCS1, MOK, MORN4, MORN5, MPP2, MPP7, MPPED2, MRPL23, MRPL35, MRPL46, MRPL53, MRPS11, MRPS14, MRPS7, MSRB2,
MT1E, MT1X, MTFR1L, MTHFSD, MUC20, MX1, MX2, MXRA5, MXRA7, MYCBP, MYL12BP2, MYL6B, MYLIP, MYO3B, NAA40, NAPEPLD, NAV1, NCMAP, NCOA5, NDFIP1, NDRG3, NDUFA13, NDUFA2, NDUFA3, NDUFA8,
NDUFAF6, NDUFAF8, NDUFB1, NDUFB10, NDUFC2, NECAP1, NEIL1, NEIL2, NEK11, NEO1, NEURL1B, NEURL2, NHLRC1, NIPSNAP3A, NKX2-1, NMNAT1, NMRAL1, NMRK1, NNT, NOL9, NOS1AP, NOX1, NPY1R, NPY4R2, NR2E3,
NR2F2, NRDE2, NRG2, NRG4, NSMCE3, NTF4, NTN1, NUDT18, NUDT4, NUTM2E, NXF1, OAS1, OASL, OGFOD2, OLFML2A, OR13A1, OR2B6, OR51E2, OR52E4, OR6C2, OSGEP, OSTF1, OTOP2, OVOL2, P2RY2,
P3H2, PABIR1, PABPC1L, PAFAH2, PAG1, PAIP2B, PAPSS2, PARD6A, PARP1, PBX1, PBXIP1, PCBD2, PCBP3, PCDH18, PCDHGA2, PCDHGB2, PCMTD2, PCTP, PDE4D, PDK2, PDPN, PDPR, PDZD2, PEBP1, PECR,
PEPD, PERP, PEX11B, PEX11G, PFDN5, PFKFB3, PHEX, PHF23, PHGDH, PHYKPL, PIANP, PIERCE1, PIGM, PIK3C2B, PIKFYVE, PITPNA, PITX2, PJA1, PKIA, PKIB, PLA2G10, PLAAT4, PLAC8, PLBD1, PLEKHG4,
PLIN2, PLIN4, PMPCA, PNKD, PNPLA7, POLR2F, POLR3C, POLR3H, POU2AF1, PPFIBP2, PPIL2, PPIP5K1, PPM1H, PPP1R10, PPP1R13B, PPP2R2B, PPP5C, PRDM11, PRDM8, PRDX4, PRG2, PRKAR1B, PRKCD, PRMT6, PRMT7,
PROC, PROS1, PRPF19, PRPF31, PRR29, PRR5, PRUNE2, PSAPL1, PSAT1, PSCA, PSG5, PSKH1, PSPH, PTGIS, PTPN18, PTPN6, PTPRD, PTPRN2, PTPRS, PWWP3A, PXMP4, PYDC1, PYM1, PYROXD2, QRFP,
RAB15, RAB19, RAB26, RAB40A, RAB7B, RABIF, RAD51C, RAET1E, RALGAPA2, RAMAC, RARB, RASGRP2, RASL12, RASSF2, RBBP4, RBBP8NL, RBBP9, RBKS, RBM3, RBM4B, RBPMS, RCBTB2, RDH10, RDH5, REEP6,
RFC5, RFXANK, RFXAP, RHOU, RIBC2, RIMS3, RIN2, RING1, RIPK1, RIPK4, RNASEH1, RNASET2, RNF103-CHMP3, RNF207, RNF212, ROPN1L, RPGRIP1, RPL15, RPL23, RPL30, RPL6, RPP25L, RPS17, RRP15, RSPH1,
RTBDN, RTF1, RUNDC1, RXRA, RYR1, S100A4, S100A6, SALL2, SAMD12, SAMD15, SAMHD1, SAMM50, SAP30L, SASH1, SAYSD1, SCARA3, SCNN1B, SCNN1G, SCTR, SELENOP, SEMA5A, SEMA6D, SEPHS1, SEPTIN3, SERINC5,
SERPING1, SETD4, SFI1, SFMBT2, SFXN2, SFXN5, SGCB, SGMS1, SGPP1, SGSH, SH3BGRL, SH3BGRL2, SH3BP5L, SHFL, SHMT1, SHROOM2, SIAE, SIPA1L2, SIRT4, SLAMF7, SLC1A3, SLC23A1, SLC25A12, SLC26A11, SLC26A2,
SLC27A5, SLC35A1, SLC35D1, SLC35E2B, SLC35E3, SLC35G1, SLC38A3, SLC38A4, SLC40A1, SLC45A4, SLC47A2, SLC52A3, SLC60A1, SLC68A1, SLCO4C1, SLFN13, SMARCC2, SMARCD3, SMIM10L2B, SMIM11, SMIM12, SMIM22, SMIM5, SMPD1, SMPD3,
SMPDL3A, SMPDL3B, SNCAIP, SNCG, SNRNP25, SNRNP35, SNRPD3, SNX1, SNX12, SORBS2, SORCS2, SORL1, SORT1, SPACA9, SPATA13, SPATA20, SPATA33, SPIRE2, SPPL2A, SPRYD4, SPTBN5, SRD5A3, SRGAP2, SRMS, SRPX2,
SRRM3, SRRT, SRSF1, SRSF8, SSBP1, SSBP3, SSUH2, ST6GALNAC1, STARD13, STARD5, STAT6, STING1, STK36, STMN1, STMP1, STS, STYK1, SUGP1, SUOX, SUSD4, SVEP1, SYK, SYNGR1, SYNM, SYT16,
SYT17, SYT8, SYTL1, SYTL5, TACC2, TBC1D2B, TBC1D9, TBCC, TBCD, TCEA3, TCEAL1, TCEANC2, TCF25, TCHH, TCHP, TCTN1, TEX261, TFAP2C, TFDP1, TFDP2, TGFBR3, TGFBRAP1, TGIF2, TGM1, THBS3,
THEM4, THNSL2, TIMCC, TIMELESS, TIMM13, TIRAP, TLE5, TLN2, TLR5, TM9SF2, TMEM107, TMEM121B, TMEM14A, TMEM179B, TMEM184A, TMEM185B, TMEM234, TMEM237, TMEM242, TMEM37, TMEM50B, TMEM59, TMEM80, TMPRSS2, TMT1A,
TNFRSF11A, TNFSF10, TNFSF13, TNK1, TNNI1, TNNI3, TP53I3, TP73, TPCN2, TPGS2, TRAK1, TRAK2, TRANK1, TRAPPC6A, TRIB2, TRIM14, TRIM22, TRIM25, TRIM45, TRIM56, TRIM68, TRMO, TRNP1, TRPV6, TRUB2,
TSHZ1, TSPAN6, TSPYL1, TSPYL4, TTC23, TTC31, TTLL1, TXNDC17, TXNIP, UBA7, UBE2G1, UBXN11, UBXN8, UFSP1, UGT1A10, UMPS, UNG, UPK1A, UPK3BL1, UROS, USH1G, USP40, UXT, VAMP1, VAPB,
VAV3, VGLL1, VILL, VMA21, VMAC, VN1R5, VPS39, VSIG10, VTCN1, VTI1B, VWA2, WDCP, WDR5B, WDR73, WDR76, WDR77, WNT9A, WWOX, YPEL4, YWHAB, ZBED2, ZBTB3, ZBTB7C, ZC3HC1, ZFP41,
ZFP90, ZKSCAN2, ZKSCAN3, ZMYND10, ZMYND8, ZNF112, ZNF132, ZNF175, ZNF202, ZNF223, ZNF225, ZNF287, ZNF324, ZNF362, ZNF367, ZNF395, ZNF417, ZNF428, ZNF480, ZNF512, ZNF552, ZNF587B, ZNF618, ZNF629, ZNF655,
ZNF682, ZNF688, ZNF707, ZNF75D, ZNF772, ZNF774, ZNF780B, ZNF786, ZNFX1, ZSCAN22, ZSCAN26, ZSCAN30, ZSCAN5A, ZWINT
